Organism: Homo sapiens
Source: Enrichr library Microbe Perturbations from GEO
Set type: genes differentially expressed after infection
Resource: http://www.ncbi.nlm.nih.gov/geo/

Up-regulated or higher (300):
PRR13, SUMO3, CORO1A, ETS1, IRF8, VCAM1, CCR7, CLCN7, CTSC, LYZ, FPR3, YWHAH, HLA-DPA1, ADA2, GBP4, SRGN, ARHGEF2, CD163, GSTO1, ITGB2, IRF1, SERPINE2, CKLF, HLA-DQB1, LY6E,
GJB2, IFITM3, ISG15, CXCL10, PSAP, HLA-DRB3, NKG7, C1QB, SLAMF8, LTB, MX1, FLOT2, CXCL9, HLA-DRB1, CLIC1, FGL2, KRT6C, CTSH, SERPING1, CCL2, BRI3, IGFBP7, CFB, TNFSF10, STAT2,
S100A7A, LASP1, IFITM2, GZMB, MT1A, SPRR2F, NCOA4, FTL, CPVL, UBE2L6, AP1S2, IFNGR2, MMP3, LY96, TNFRSF1B, IFI44L, GPX1, HCST, PSME1, TIMP1, TNC, SLC2A3, CTSK, ATOX1, PSME2,
LPXN, MYL6, TMSB10, COL15A1, KRT6A, CTSB, CRISPLD2, SARAF, EMILIN2, C1orf54, CD247, CD8A, HLA-B, ADAMDEC1, CD14, CCL19, S100A11, FSCN1, GMFG, WDFY1, DAZAP2, UBD, STK4, HSP90B1, MMP9,
CD7, NINJ1, MS4A6A, HSPA8, SNRPG, RNASET2, H4C3, GIMAP4, ATP6V1B2, S100A7, HLA-DRB4, GNS, CD52, PSMB3, ALOX5AP, NOP10, IGLL1, HLA-A, SPRR2D, CXCL16, C1orf162, HCP5, CST3, WAS, TYMP,
JCHAIN, CNDP2, C1S, FTH1, PSMA6, CYBA, SAT1, S100A10, CD48, CFL1, ARPC5, TUBA1B, PFN1, CD68, PSMB10, IGFBP5, IL2RB, FNBP1, ARHGDIB, LGMN, TRAM1, HLA-DRA, GZMK, VAMP5, LOC644936,
SLC39A8, FTH1P3, TAP1, RAB31, IFI6, STAT1, STOM, UCP2, GBP5, IFI27, IL32, SLC16A3, PLEK, PPP1R18, IFIT2, SLCO2B1, HERC6, BGN, VIM, SLC15A3, KRT17, CCL3L3, COL1A2, HAVCR2, S100A6,
KYNU, MMP1, SMAP2, FCGRT, KRT16P2, GBP1, LAP3, PIP4K2A, POTEF, LCP1, ARL6IP5, CCL8, PRDX1, CD3D, BST2, CCND3, HLA-F, LUM, CARHSP1, NFKB1, HLA-DRB5, ARHGEF6, KRT16, CSF1R, EFHD2,
MYH9, NUCB1, CALM3, C1QC, CTSL, TYROBP, CCL5, MT1F, ISG20, MYL12A, THY1, IFI35, HLA-H, CD74, TNFRSF14, PPT1, IFI30, MARCKS, TNFSF13B, COL5A2, PSMA4, CAP1, HCLS1, COL6A3, GNLY,
ARPC3, DEFB4A, COL4A1, ANXA1, COL5A1, SERPINB1, SPRR1A, HLA-DMA, SCPEP1, HLA-E, RALB, GBP2, SPRR2A, BASP1, COL1A1, SPRR2G, RAC2, S100A8, IDO1, GLIPR2, CIB1, RFTN1, NFKBIA, PPA1, HLA-DMB,
LYN, PSMA5, COL6A1, ANGPTL2, SPOCK2, GZMA, MT1G, FXYD5, LAPTM5, ACTR2, MT2A, GNAI2, SEPTIN9, NPC2, IFI16, ACTB, SPRR2C, EPSTI1, MSN, PRCP, PLA2G7, RGL1, IFITM1, B2M, TNS3,
LIPA, DRAM1, WARS1, SOD2, IGFBP4, DPYSL2, HLA-DRB6, ENO1, HEXB, PLAAT4, MFSD1, CD2, DOCK2, SEMA4D, RHOG, COL3A1, EVL, IL7R, KLRB1, IRF9, LITAF, MCUB, S100A9, LGALS1, FCER1G

Down-regulated or lower (300):
MAPK13, PGRMC2, SERPINB5, PLIN3, LGALS7, DSG1, CTSV, TMEM254, DSC3, LCE1C, AVPI1, S100A3, IMPDH2, INSIG1, MT1X, RPL10A, RPL9, RPL39, RPS5, ATP1A1, KPLCE, ACTA2, RPL21, EZR, RPS3,
SLC38A2, GLTP, ATP6V1B1, DSC1, COX6C, EEF2K, DHCR7, DBI, EEF1G, DEGS1, MT4, MYH11, TMA7, CYB5R1, LCE2B, CXCL14, SCGB2A2, FOXC1, GPNMB, COX7C, LCE2A, RPL24, KRT27, TACSTD2, RPS3A,
CALML5, PGM1, ECH1, TMEM79, SPARC, COX4I1, UQCRQ, HINT1, ACTG2, PTPRF, DMKN, KRT5, TST, UQCRFS1, CHP2, DAPL1, TOMM7, DEFB1, TMEM91, TIMP3, SBSN, ECHDC2, FLG, ATP5PO, TM4SF1,
MAT2A, MAL2, ALDH3B2, COX5B, SDC1, RPL31, CCND1, EIF3E, SCGB1D2, TOMM20, EIF1, FOS, PRDX6, ATP1B1, ATP5PD, BTF3, DSTN, MGP, COX6A1, PKP1, LCE1B, ALDH9A1, TMED3, PPL, APOD,
QARS, FOXQ1, DHCR24, KRT10, SFRP2, SERPINA12, TGFBR3, NDUFS5, LY6G6C, ACSBG1, APCDD1, MUCL1, VSIG8, HADH, LAMTOR4, PAM, BBOX1, ALDH3A1, HBA1, CAVIN1, TUFT1, ELOVL3, RPL13AP5, NOP53, AK3,
AHNAK, RPL7A, ITPR3, RAB11A, COL17A1, CYBRD1, TOB1, RPL15, SCNN1A, KLF4, CCNI, MAOA, H3-3B, LAMA5, SOWAHC, MDH1, CD24, RPL27, AKR1C3, RPL3, ALDH3A2, PGRMC1, RPS9, RPL35A, SCD,
RPS25, FADS1, TP63, FRZB, GAL, KRT15, TSPAN9, RPS4X, HSPA1B, COX8A, COXFA4, CLDN1, CDSN, PROM2, IMPA2, RAB40C, MFAP4, SCGB1B2P, RPS4Y1, PIP, KLK11, TYRP1, EPB41L4A-AS1, MTURN, RPS8,
TMEM43, MED27, SLURP1, GSN, CST6, LCE2D, TPRG1L, SPINT2, GABARAPL2, THRSP, FASN, NFIB, CTDSPL, YBX3, GPX4, HMGCS1, HOPX, TCEA3, RPL23, CGNL1, SNHG5, JUP, C5orf46, PERP, ZNF750,
DUSP1, FOSB, RPS2, RPL30, RRAGA, PM20D1, KPRP, RPL22, FHL1, LCE6A, CLTB, LYPD3, EIF4A2, ADGRG1, EVPL, CDC42EP4, TMEM45A, FDFT1, CFD, CRYAB, TF, RPL13AP6, ATP5F1A, SLC2A1, CALML3,
CYP4F22, SERPINB7, HEBP2, ZFYVE21, IRX3, PLIN2, RPLP1, S100P, ARG1, IL20RB, ASPRV1, SFRP1, TPT1, DCD, MTCH1, SERPINA3, EMP1, PHGDH, FABP4, ELOVL4, LOC284023, DYNLL1, RPS14, CXADR, NDFIP2,
RPS6, EEF2, TM7SF2, PEBP1, CAPNS2, KRT25, FGFR3, RPS23, ADIRF, SLC25A5, RPL4, GJA1, RPL17, NFIX, CDH1, TMEM59, UQCRHL, KRT1, UBR4, KRT2, LAMP1, PRXL2A, COX7A2, RPL13A, MDH2,
LORICRIN, ACSL1, RAB5B, RPL26, RPL5, RPL37A, KRT80, PMEL, FCER1A, RPS18, RXRA, TECR, EIF3L, LGALS7B, RPS13, REEP5, HMGCR, CYB5A, CYC1, MSMO1, AHNAK2, EIF4B, GLRX5, FLG2, DSP

Gene list: Leishmania braziliensis_human_skin_GSE55664_microbe:256
Study: GSE55664
